Gene list: BRD-K95435023_PHA-665752_A375_24_h_0.04_um
Species: Homo sapiens
Database: Harmonizome dataset LINCS L1000 CMAP Signatures of Differentially Expressed Genes for Small Molecules
Set type: small molecule perturbation
Association: gene-small molecule associations by differential expression of gene following small molecule perturbation
Measurement: gene expression by L1000 assay

Increased expression (80):
SELENBP1, LAMP2, PDZK1, PRUNE2, AGT, C6orf62, HNMT, MEF2C, MATN2, ORAI3, MUC1, METRN, 1060P11.3, MME, FMO3, MSRB1, CTSO, ATF3, TRIM22, IFI6, IFI44L, NUPR1, HOOK2, CRYAB, UGT2B17,
SPATA20, DDX60, TNFSF10, PBLD, PDCD4, SCRG1, IFIT1, GBP2, JUN, FABP1, QKI, KCNJ2, SOX2, CLCA4, BEX1, GPRC5B, BST2, SKAP2, GPNMB, MVP, BTG1, MECOM, PLEKHB1, ATP1A2, RHOBTB3,
TRIM2, YPEL5, ACKR3, CHI3L1, EPHX1, EFNA1, GJA1, TUBB2B, GSTT1, RNASE1, NRN1, SCGB1D2, ANXA4, GPM6B, TSC2, SLC6A8, DDX17, COL11A1, PIR, PFKL, TMT1A, BCL6, ALDH6A1, HLA-DMA, SH3BGRL,
TTC3, KRT23, ST6GALNAC2, SCGB2A1, ZIC1

Decreased expression (66):
- CCL19 (C-C motif chemokine ligand 19)
- SMCO4 (single-pass membrane protein with coiled-coil domains 4)
- S100A9 (S100 calcium binding protein A9)
- DKK1 (dickkopf Wnt signaling pathway inhibitor 1)
- COL4A2 (collagen type IV alpha 2 chain)
- POLE2 (DNA polymerase epsilon 2, accessory subunit)
- DUSP6 (dual specificity phosphatase 6)
- SMAGP (small cell adhesion glycoprotein)
- MAP7 (microtubule associated protein 7)
- PMAIP1 (phorbol-12-myristate-13-acetate-induced protein 1)
- SLC20A1 (solute carrier family 20 member 1)
- CD24 (CD24 molecule)
- PDE4D (phosphodiesterase 4D)
- LIF (LIF interleukin 6 family cytokine)
- DUSP4 (dual specificity phosphatase 4)
- IER3 (immediate early response 3)
- MCM10 (minichromosome maintenance 10 replication initiation factor)
- DTL (denticleless E3 ubiquitin protein ligase adapter)
- STX1A (syntaxin 1A)
- CXCL12 (C-X-C motif chemokine ligand 12)
- IGFBP3 (insulin like growth factor binding protein 3)
- MICAL2 (microtubule associated monooxygenase, calponin and LIM domain containing 2)
- CXCL1 (C-X-C motif chemokine ligand 1)
- S100A8 (S100 calcium binding protein A8)
- MAP2K3 (mitogen-activated protein kinase kinase 3)
- HES1 (hes family bHLH transcription factor 1)
- GALNT14 (polypeptide N-acetylgalactosaminyltransferase 14)
- AQP3 (aquaporin 3 (Gill blood group))
- CDC25A (cell division cycle 25A)
- EIF5A (eukaryotic translation initiation factor 5A)
- SACS (sacsin molecular chaperone)
- FZD7 (frizzled class receptor 7)
- CDC45 (cell division cycle 45)
- UAP1 (UDP-N-acetylglucosamine pyrophosphorylase 1)
- CSGALNACT1 (chondroitin sulfate N-acetylgalactosaminyltransferase 1)
- KCTD12 (potassium channel tetramerization domain containing 12)
- ACTN1 (actinin alpha 1)
- NBL1 (NBL1, DAN family BMP antagonist)
- CSE1L (chromosome segregation 1 like)
- FOSL1 (FOS like 1, AP-1 transcription factor subunit)
- KRT7 (keratin 7)
- NETO2 (neuropilin and tolloid like 2)
- MALL (mal, T cell differentiation protein like)
- GZMK (granzyme K)
- INHBA (inhibin subunit beta A)
- TSPYL5 (TSPY like 5)
- TACSTD2 (tumor associated calcium signal transducer 2)
- ACOT7 (acyl-CoA thioesterase 7)
- KRT18 (keratin 18)
- MCM7 (minichromosome maintenance complex component 7)
- CD55 (CD55 molecule (Cromer blood group))
- CEMIP2 (cell migration inducing hyaluronidase 2)
- FABP5 (fatty acid binding protein 5)
- DSP (desmoplakin)
- BASP1 (brain abundant membrane attached signal protein 1)
- CCND1 (cyclin D1)
- PHLDA2 (pleckstrin homology like domain family A member 2)
- PDE3B (phosphodiesterase 3B)
- RFC2 (replication factor C subunit 2)
- NIBAN1 (niban apoptosis regulator 1)
- TFPI2 (tissue factor pathway inhibitor 2)
- TGM2 (transglutaminase 2)
- MYC (MYC proto-oncogene, bHLH transcription factor)
- MAFF (MAF bZIP transcription factor F)
- PHLDA1 (pleckstrin homology like domain family A member 1)
- TM4SF1 (transmembrane 4 L six family member 1)
